Gene set: CSK knockdown 96h HCC515
Species: Homo sapiens
Database: Enrichr library L1000 Kinase and GPCR Perturbations
Set type: genes differentially expressed after knockdown, knockout, mutation or overexpression of the named gene
Resource: https://clue.io/

Up-regulated or higher (300):
SUV39H2 ACSL3 DNM1 LRRC32 AQP3 TLX2 TSLIG2 CDC14A TMA7 TUBG1 EPN1 CDADC1 NPY6RP CDK13 VIM PGCKA1 APBA3 CFAP46 PRDM13 ATF7 DCAKD ERAP2 LBX1 PRX GUCY2D
SH3BP2 NPR2 SRCAP TRAF2 ST3GAL4 TUBA8 KCNC3 MAGEA8 CDIP1 GLP1R SLC6A20 PRR4 MASP1 ZNF638 BPY2 A4GALT RRS1 CHEK2 SAFB EVPL HSD17B3 ZNF518A ARFGAP1 NOD1 MED18
MTSS2 XRCC1 ABRAXAS2 STAM2 MCHR1 ZNF222 RAB28 FZD7 PFN1 SART1 GTF2F1 SLC4A8 CNOT3 ESRRA ARFRP1 CLPP DNASE1L2 CCDC22 PATZ1 ASB7 MRM3 MFGE8 ABCB4 SEL1L DCP1A
RFXAP DHX34 BLMH LSM14A SUPT6H SNAP25 RAP1GAP CEP162 ARK2N TRMO TCL6 EFNA2 NYX TAS2R14 NUP188 RBFOX1 IDI2-AS1 DRG1 NRF1 KLHL11 CNTLN TMEM209 FAM182B LIG3 TUBGCP4
PKIG ZNF79 ZNF780B MLLT10 ZNF335 ZNF286A RBMS2 PPP1R3D DLG4 RAPSN AANAT GP5 DNAH2 MAGOH2P ANKRD26 PTPN12 NFKB2 FAM182A TAF6 ASIC3 ELK1 LIMD1 DVL2 CASKIN2 FAM186A
CHRND SNW1 VWA8 MAPK7 TTI2 DRD4 REST PTRH2 LINC00837 AMBRA1 CDC25C NPAS1 HCRT S1PR2 SMAD9 TRAPPC6A TP53I11 SPDEF MORC1 TRIM21 ZBTB43 VN1R1 LOC92249 DNAJC16 PILRB
PIGP CANT1 DPF2 PAK1 KIF5C TAOK2 MFSD6 LZTS1 SH2B1 SMG7 SENP6 DYNC1I1 ADAM22 TBX10 ERICH1 PRKCA MAPK14 EXOG TRGV5 GPR3 SEPTIN11 POLR2A PREX2 TADA2A NUP160
H2BC11 FOXB1 LMTK2 TBC1D1 TNFRSF4 MOK MCPH1 PML BTN2A2 PLEKHA2 CEP152 RAVER2 METTL16 BORA RGS12 RAI14 NMT1 MRTFA NEU2 BUB1 QSER1 GLUD1 TUBG2 ERAL1 CFAP74
HS3ST3B1 EVX1 PCSK5 CRK GALNT7 GABRA6 PPP1R7 SPTLC2 ZNF221 COPE ZSWIM1 MICALL1 ZNF493 CRYBB2P1 GADD45GIP1 VPS53 FLCN KAT2A ZBTB39 JPH2 TRPV1 RHBDD3 ZNF235 RERE SIX5
ADAMTS12 PPT2 TESK2 CDK5R1 SNAPC3 GSTM1 FAM174B TBX4 LHX5 ARNT CUTC PI15 GALNS POLR2J2 KRTAP4-7 PAPSS1 GNAT3 DNM2 WSCD2 CAPN1 MAL LIPA NIPBL PRDX6 ACTR8
BFAR MTERF1 ABCF2 RELA LUZP1 LINC00115 TEFM RHO ATPAF2 BRCA1 INSL3 RS1 PLOD3 SARS1 PDCL TNPO2 GAS2L1 SLC35F5 INO80D EXOSC2 MVD ADGRE1 ZKSCAN5 DDO CCT8L2
INSIG1 KCNQ4 NECAB3 FGFBP1 POU3F3 GJA9 POU2F2 STAT5B ERP44 GRIN2D FN3K INCENP GLUD2 NDUFA5 ACOX1 KCNK15 FOXD2 GPR107 ZNHIT2 SRC WNT1 NTN3 ZNF770 ESS2 RBM48

Down-regulated or lower (300):
ACOXL, ACRV1, ACTL7B, ADAM18, ADAM5, ADAMTS13, ADAMTS20, ADAMTS8, ADCY10, ADGB, ADRB1, AGTR2, AKAP8, ALX3, ARHGAP24, ASAP2, ASTN1, AZGP1P1, AZI2, BAZ2A, BCAR3, BCAS2, BRD7P3, BTG4, BTRC,
BUB1B, C22orf46P, CARM1, CCDC181, CCDC33, CD6, CDC45, CDHR1, CEBPA, CHRNA6, CHRNB3, CHRNB4, CIAPIN1, CLEC4E, CMKLR1, CMKLR2, CNDP2, COL19A1, COL4A3, COPS7A, CPE, CRACDL, CSK, CSRP1, CYLC1,
CYP2A7P1, CYP2C19, DAPP1, DCC, DDR1, DDX47, DELEC1, DIAPH2-AS1, DMC1, DNA2, DNAJC8, DPYSL4, DRD3, DST, EEF1A1, EIF4EBP2, EIF5, ELOA2, EMILIN1, ENDOU, EPHA5, ERC2-IT1, EXT1, FAM131A, FAM149B1,
FARS2, FBXO21, FBXO40, FEM1C, FGF16, FGF22, FKBP4, FOXF2, FOXL1, FRMD1, FRS3, FUT5, GABARAPL3, GAP43, GCM1, GCM2, GH2, GIGYF2, GK2, GNRHR, GPR31, GPR45, GPR75, GPX5, GRIN2B,
GRIP1, GRIP2, GRM7, GRM8, GUCA1B, H2AP, H2BC13, H3-4, H4C7, HLA-DOA, HLA-DRB6, HNF1A, HOXB8, HOXD9, HTR3B, IFNA1, IFNA16, IFNA2, IFT88, IGH, IGHMBP2, IGLV6-57, IL11, IL12RB1, IL20RA,
IL3, IL5, IRGC, IST1, JRK, KCNC4, KCNK13, KIF21B, KIFAP3, KLF10, KRT31, KRT32, KRTAP5-9, LAGE3, LAMB4, LDHAL6B, LENEP, LILRB3, LILRB5, LINC02249, LIPF, LLPH, LOC100507164, LOC1720, LOC257152,
LOC57399, LOC646934, LPAL2, LRTM1, LSM5, LY6G6E, LYZL6, MAGEB4, MAP1B, MAPK11, MBTD1, MC3R, MCF2, MCM3AP, MRPL13, MRPL28, MT4, MTNR1B, MYCNOS, MYH15, MYO5A, MYO7B, NACA2, NCR1, NHERF4,
NT5E, NUDT7, NUP214, OPRM1, OR2B6, OR2H2, OR2J2, OR3A1, OR6A2, OR7A10, OR7E24, OSBPL10, PACRG, PART1, PCDHA2, PCDHGB6, PDE10A, PDE4C, PDE6C, PDE7B, PGK2, PHEX, PHF24, PIAS1, POU2F1,
PPP2R5E, PRDM11, PRDM16, PRDM9, PRKN, PRO2964, PSG11, PSMC1, PTPN14, PTPN22, PTPRK, PTPRN, RAB3GAP2, RAD21L1, RALGAPA1, RGR, RGSL1, RHOT2, RNF17, RNF32, RORC, RPL10, RPL21, RPL23A, RPL27,
RPL32, RPL34, RPL35A, RPL39, RPL41, RPL5, RPL7A, RPL9, RPLP1, RPS10, RPS13, RPS15A, RPS18, RPS23, RPS24, RPS29, RPS3A, RPS4X, RPS6, RRM2, SEC24B, SHCBP1L, SLC12A3, SLC30A3, SLC35A1,
SLC4A7, SLC5A12, SLC6A2, SLC6A5, SMIM2, SNX29P2, SP3P, SPART, SPATA31F2P, SPHK2, SPTLC3, SRPK1, STUB1, SUPT3H, SUSD5, SYT12, TAS2R9, TEX12, TEX13A, TEX41, TFEB, TFPI2, TH, TLE6, TLL2,
TMEM238L, TNN, TNNI3K, TNP2, TPM3, TRAV8-3, TRIM48, TRPC3, TRPC5, TSR3, USH2A, USP19, USP29, USP34, USP9Y, VPS41, WDR59, XIAP, XYLB, YAP1, ZC3H7B, ZNF355P, ZNF613, ZNF76, ZNF81
